# Fingolimod (hydrochloride)_CFPAC-1

Organism: Homo sapiens
Source: Harmonizome dataset Tahoe Therapeutics Tahoe 100M Perturbation Atlas
Set type: drug perturbation
Association: gene-drug perturbation associations by differential expression of gene following drug perturbation
Measurement: gene expression by RNA-seq

Fingolimod (hydrochloride) perturbation in CFPAC-1 cell line (Tahoe Therapeutics)

Increased expression (100):
ERO1A, FNDC3B, NAMPT, APLP2, NDRG1, SPTBN1, GAPDH, HSP90B1, HSP90AB1, ITGB1, SMAD3, TSC22D2, ERRFI1, UBC, MYH9, PTPN14, TGM2, VEGFA, CCNL1, PFKFB3, CCNY, RBPJ, ELL2, BRD2, NPM1,
FHIP1A, P4HA1, GPRC5A, APP, FAM13A, PPARD, POTEF, SPAG9, KMT2E, HSPA5, TNIP1, CDCP1, HELZ, ARRDC3, MCL1, FAM3C, HIF1A, HNRNPA1, ASPH, HNRNPC, P4HB, PCBP2, MATR3, ITGA2, ANKRD11,
SLC5A3, LDHA, MYOF, ADM, HOOK2, ARHGAP26, APOL1, NRIP1, SLC2A1, HPCAL1, DSCAM, RIOK3, EZR, PPP1R15A, DOCK5, ARL5B, LOC112694756, VMP1, PFKP, FXR1, ANO6, GPCPD1, WWTR1, PKM, ELF3,
NUP58, PACSIN2, DDIT4, TPM3, HILPDA, MXI1, TMEM51, NOTCH2, EEF1A1, ADAM9, UBA6, INSIG2, EIF4A2, GBE1, EEF2, DHX15, NFKBIZ, RUNX1, HSPA8, FOSL1, MAP4K4, SFTPA2, BNIP3, HUWE1, MEF2A

Decreased expression (100):
- TMSB10 (thymosin beta 10)
- LAMB3 (laminin subunit beta 3)
- MMP7 (matrix metallopeptidase 7)
- PTMA (prothymosin alpha)
- HLA-B (major histocompatibility complex, class I, B)
- FUT8 (fucosyltransferase 8)
- INPP4B (inositol polyphosphate-4-phosphatase type II B)
- LMO7 (LIM domain 7)
- RASAL2 (RAS protein activator like 2)
- SYNE2 (spectrin repeat containing nuclear envelope protein 2)
- F3 (coagulation factor III, tissue factor)
- SEMA3A (semaphorin 3A)
- CP (ceruloplasmin)
- ALCAM (activated leukocyte cell adhesion molecule)
- FTL (ferritin light chain)
- TPT1 (tumor protein, translationally-controlled 1)
- S100A6 (S100 calcium binding protein A6)
- EIF1 (eukaryotic translation initiation factor 1)
- EHBP1 (EH domain binding protein 1)
- MT2A (metallothionein 2A)
- RPS8 (ribosomal protein S8)
- NCKAP5 (NCK associated protein 5)
- PTPRK (protein tyrosine phosphatase receptor type K)
- RNF213 (ring finger protein 213)
- RAB7A (RAB7A, member RAS oncogene family)
- AHNAK (AHNAK nucleoprotein)
- RPL23 (ribosomal protein L23)
- IGFBP3 (insulin like growth factor binding protein 3)
- FRMD5 (FERM domain containing 5)
- MAML2 (mastermind like transcriptional coactivator 2)
- DST (dystonin)
- PARP14 (poly(ADP-ribose) polymerase family member 14)
- RRBP1 (ribosome binding protein 1)
- NRG3 (neuregulin 3)
- S100A10 (S100 calcium binding protein A10)
- KLF6 (KLF transcription factor 6)
- AHNAK2 (AHNAK nucleoprotein 2)
- PDE4D (phosphodiesterase 4D)
- TANC2 (tetratricopeptide repeat, ankyrin repeat and coiled-coil containing 2)
- CD55 (CD55 molecule (Cromer blood group))
- SMURF1 (SMAD specific E3 ubiquitin protein ligase 1)
- PCDH7 (protocadherin 7)
- ERBIN (erbb2 interacting protein)
- ARHGAP5 (Rho GTPase activating protein 5)
- RANBP17 (RAN binding protein 17)
- DHRS9 (dehydrogenase/reductase 9)
- RPS21 (ribosomal protein S21)
- BCAT1 (branched chain amino acid transaminase 1)
- TRIO (trio Rho guanine nucleotide exchange factor)
- ISG15 (ISG15 ubiquitin like modifier)
- RSAD2 (radical S-adenosyl methionine domain containing 2)
- NT5C2 (5'-nucleotidase, cytosolic II)
- RPS19 (ribosomal protein S19)
- RPS29 (ribosomal protein S29)
- SLC7A11 (solute carrier family 7 member 11)
- ARL6IP1 (ARL6 interacting reticulophagy regulator 1)
- PDLIM5 (PDZ and LIM domain 5)
- MAP4K3 (mitogen-activated protein kinase kinase kinase kinase 3)
- TJP1 (tight junction protein 1)
- ACTG1 (actin gamma 1)
- RABGAP1L (RAB GTPase activating protein 1 like)
- ASH1L (ASH1 like histone lysine methyltransferase)
- SVIL (supervillin)
- ANKRD17 (ankyrin repeat domain 17)
- ANTXR2 (ANTXR cell adhesion molecule 2)
- IFITM3 (interferon induced transmembrane protein 3)
- PRKCA (protein kinase C alpha)
- SCD (stearoyl-CoA desaturase)
- GNB1 (G protein subunit beta 1)
- ANKRD1 (ankyrin repeat domain 1)
- ACTN4 (actinin alpha 4)
- RPL35A (ribosomal protein L35a)
- PATJ (PATJ crumbs cell polarity complex component)
- DOCK4 (dedicator of cytokinesis 4)
- S100P (S100 calcium binding protein P)
- FMNL2 (formin like 2)
- IFI27 (interferon alpha inducible protein 27)
- RPLP1 (ribosomal protein lateral stalk subunit P1)
- SRGAP1 (SLIT-ROBO Rho GTPase activating protein 1)
- BAIAP2L1 (BAR/IMD domain containing adaptor protein 2 like 1)
- LY6E (lymphocyte antigen 6 family member E)
- MON2 (MON2 regulator of endosome-to-Golgi trafficking)
- EGFR (epidermal growth factor receptor)
- SLCO3A1 (solute carrier organic anion transporter family member 3A1)
- G0S2 (G0/G1 switch 2)
- AGAP1 (ArfGAP with GTPase domain, ankyrin repeat and PH domain 1)
- GLIS3 (GLIS family zinc finger 3)
- DIP2C (DIP2 acetate--CoA ligase C (putative))
- SOX4 (SRY-box transcription factor 4)
- HERC4 (HECT and RLD domain containing E3 ubiquitin protein ligase 4)
- MT1X (metallothionein 1X)
- MAP1B (microtubule associated protein 1B)
- ITPRID2 (ITPR interacting domain containing 2)
- BMAL2 (basic helix-loop-helix ARNT like 2)
- AKT3 (AKT serine/threonine kinase 3)
- CNRIP1 (cannabinoid receptor interacting protein 1)
- AK1 (adenylate kinase 1)
- ZC3HAV1 (zinc finger CCCH-type containing, antiviral 1)
- MX2 (MX dynamin like GTPase 2)
- HMGA2 (high mobility group AT-hook 2)
